CPC006 RKO 6H-BRD-K41859756-10.0
Homo sapiens, Enrichr library LINCS L1000 Chem Pert

Set type: genes differentially expressed after treatment with a drug or compound
Resource: https://clue.io/

Up-regulated or higher (94):
- KIF3B (kinesin family member 3B)
- IGHM (immunoglobulin heavy constant mu)
- ENPP1 (ectonucleotide pyrophosphatase/phosphodiesterase 1)
- AKAP9 (A-kinase anchoring protein 9)
- ACOX1 (acyl-CoA oxidase 1)
- PTPN21 (protein tyrosine phosphatase non-receptor type 21)
- IVD (isovaleryl-CoA dehydrogenase)
- BAD (BCL2 associated agonist of cell death)
- ZNF821 (zinc finger protein 821)
- CYP2J2 (cytochrome P450 family 2 subfamily J member 2)
- CTRB2 (chymotrypsinogen B2)
- NPM1 (nucleophosmin 1)
- COPS7A (COP9 signalosome subunit 7A)
- ARSD (arylsulfatase D)
- DICER1 (dicer 1, ribonuclease III)
- XPO7 (exportin 7)
- COQ8A (coenzyme Q8A)
- DTX2 (deltex E3 ubiquitin ligase 2)
- AFM (afamin)
- ZNF862 (zinc finger protein 862)
- NFKBIB (NFKB inhibitor beta)
- DYNC1LI2 (dynein cytoplasmic 1 light intermediate chain 2)
- DDX19A (DEAD-box helicase 19A)
- AREG (amphiregulin)
- TCF12 (transcription factor 12)
- ACVR1B (activin A receptor type 1B)
- ITGA8 (integrin subunit alpha 8)
- AKAP8L (A-kinase anchoring protein 8 like)
- RAB11FIP2 (RAB11 family interacting protein 2)
- POU4F2 (POU class 4 homeobox 2)
- RTN3 (reticulon 3)
- REEP4 (receptor accessory protein 4)
- PTK2B (protein tyrosine kinase 2 beta)
- STIMATE (STIM activating enhancer)
- ADCYAP1 (adenylate cyclase activating polypeptide 1)
- NFIL3 (nuclear factor, interleukin 3 regulated)
- RITA1 (RBPJ interacting and tubulin associated 1)
- TBC1D1 (TBC1 domain family member 1)
- TAOK2 (TAO kinase 2)
- CCL5 (C-C motif chemokine ligand 5)
- FAM131B (family with sequence similarity 131 member B)
- NOX4 (NADPH oxidase 4)
- APOOL (apolipoprotein O like)
- ABCD3 (ATP binding cassette subfamily D member 3)
- BHMT2 (betaine--homocysteine S-methyltransferase 2)
- PPP1R14B (protein phosphatase 1 regulatory inhibitor subunit 14B)
- SMYD3 (SET and MYND domain containing 3)
- ZNF91 (zinc finger protein 91)
- IDS (iduronate 2-sulfatase)
- NPEPL1 (aminopeptidase like 1)
- CRB1 (crumbs cell polarity complex component 1)
- DPM2 (dolichyl-phosphate mannosyltransferase subunit 2, regulatory)
- KCNK5 (potassium two pore domain channel subfamily K member 5)
- GJB3 (gap junction protein beta 3)
- CD40 (CD40 molecule)
- CDV3 (CDV3 homolog)
- NRP2 (neuropilin 2)
- GM2A (ganglioside GM2 activator)
- TEX10 (testis expressed 10)
- CXCL9 (C-X-C motif chemokine ligand 9)
- LGMN (legumain)
- ABR (ABR activator of RhoGEF and GTPase)
- ZNF83 (zinc finger protein 83)
- ZSWIM1 (zinc finger SWIM-type containing 1)
- HTR3A (5-hydroxytryptamine receptor 3A)
- DRAP1 (DR1 associated protein 1)
- SMG7-AS1 (SMG7 antisense RNA 1)
- USP19 (ubiquitin specific peptidase 19)
- PRB1 (proline rich protein BstNI subfamily 1)
- RPA1 (replication protein A1)
- CAPN10 (calpain 10)
- APMAP (adipocyte plasma membrane associated protein)
- HBB (hemoglobin subunit beta)
- PTMA (prothymosin alpha)
- DTL (denticleless E3 ubiquitin protein ligase adapter)
- EHMT1 (euchromatic histone lysine methyltransferase 1)
- RREB1 (ras responsive element binding protein 1)
- IL16 (interleukin 16)
- CFH (complement factor H)
- PKLR (pyruvate kinase L/R)
- ZSCAN5A (zinc finger and SCAN domain containing 5A)
- IFNW1 (interferon omega 1)
- ST18 (ST18 C2H2C-type zinc finger transcription factor)
- PYGL (glycogen phosphorylase L)
- PHGDH (phosphoglycerate dehydrogenase)
- NRIP1 (nuclear receptor interacting protein 1)
- KLHL26 (kelch like family member 26)
- CASP6 (caspase 6)
- AURKA (aurora kinase A)
- ITGB4 (integrin subunit beta 4)
- CCR3 (C-C motif chemokine receptor 3)
- MAN2B1 (mannosidase alpha class 2B member 1)
- MPC2 (mitochondrial pyruvate carrier 2)
- KLRC3 (killer cell lectin like receptor C3)

Down-regulated or lower (69):
- ADCY9 (adenylate cyclase 9)
- ADM (adrenomedullin)
- APOE (apolipoprotein E)
- ARID3B (AT-rich interaction domain 3B)
- AXIN1 (axin 1)
- BABAM2 (BRISC and BRCA1 A complex member 2)
- BMP1 (bone morphogenetic protein 1)
- BZW1 (basic leucine zipper and W2 domains 1)
- CA6 (carbonic anhydrase 6)
- CARMIL1 (capping protein regulator and myosin 1 linker 1)
- CAV1 (caveolin 1)
- CCNB1 (cyclin B1)
- CDC45 (cell division cycle 45)
- CDKN1A (cyclin dependent kinase inhibitor 1A)
- CEP83 (centrosomal protein 83)
- CEP85 (centrosomal protein 85)
- CSNK1A1 (casein kinase 1 alpha 1)
- CYP3A43 (cytochrome P450 family 3 subfamily A member 43)
- DBH (dopamine beta-hydroxylase)
- DHRS9 (dehydrogenase/reductase 9)
- DIMT1 (DIM1 rRNA methyltransferase and ribosome maturation factor)
- DLEC1 (DLEC1 cilia and flagella associated protein)
- DNAH3 (dynein axonemal heavy chain 3)
- DNAJC22 (DnaJ heat shock protein family (Hsp40) member C22)
- DPT (dermatopontin)
- EFCAB11 (EF-hand calcium binding domain 11)
- EIF5B (eukaryotic translation initiation factor 5B)
- EPAS1 (endothelial PAS domain protein 1)
- EPHA3 (EPH receptor A3)
- ESRRA (estrogen related receptor alpha)
- FBXO38 (F-box protein 38)
- FKBP4 (FKBP prolyl isomerase 4)
- FXYD5 (FXYD domain containing ion transport regulator 5)
- GABBR2 (gamma-aminobutyric acid type B receptor subunit 2)
- HLA-DRA (major histocompatibility complex, class II, DR alpha)
- HTRA1 (HtrA serine peptidase 1)
- ICA1 (islet cell autoantigen 1)
- IL13RA1 (interleukin 13 receptor subunit alpha 1)
- IL1R1 (interleukin 1 receptor type 1)
- KCNJ5 (potassium inwardly rectifying channel subfamily J member 5)
- KLK8 (kallikrein related peptidase 8)
- LDAH (lipid droplet associated hydrolase)
- LHCGR (luteinizing hormone/choriogonadotropin receptor)
- MEAK7 (MTOR associated protein MEAK7)
- NMT1 (N-myristoyltransferase 1)
- NOVA2 (NOVA alternative splicing regulator 2)
- OPLAH (5-oxoprolinase, ATP-hydrolysing)
- PAIP1 (poly(A) binding protein interacting protein 1)
- PLSCR1 (phospholipid scramblase 1)
- POLR1HASP (POLR1H antisense, pseudogene)
- PSMA7 (proteasome 20S subunit alpha 7)
- SNHG20 (small nucleolar RNA host gene 20)
- ST6GAL1 (ST6 beta-galactoside alpha-2,6-sialyltransferase 1)
- TBC1D9B (TBC1 domain family member 9B)
- TBPL1 (TATA-box binding protein like 1)
- TIMM9 (translocase of inner mitochondrial membrane 9)
- TLE1 (TLE family member 1, transcriptional corepressor)
- YME1L1 (YME1 like 1 ATPase)
- ZNF839 (zinc finger protein 839)
- ZNF84 (zinc finger protein 84)
- ZNF93 (zinc finger protein 93)
- ZNHIT1 (zinc finger HIT-type containing 1)
- ZP2 (zona pellucida glycoprotein 2)
- ZPBP (zona pellucida binding protein)
- ZRSR2 (zinc finger CCCH-type, RNA binding motif and serine/arginine rich 2)
- ZSCAN12 (zinc finger and SCAN domain containing 12)
- ZSCAN16 (zinc finger and SCAN domain containing 16)
- ZYX (zyxin)
- ZZEF1 (zinc finger ZZ-type and EF-hand domain containing 1)
